Organism: Homo sapiens
Source: Harmonizome dataset LINCS L1000 CMAP Chemical Perturbation Consensus Signatures
Set type: small molecule perturbation
Association: gene-small molecule associations by differential expression of gene following small molecule perturbation
Measurement: gene expression by L1000 assay

Increased expression (228):
SEC61A2, ACOX3, DCAF17, LETM1, WFS1, PAAF1, H2AJ, HLA-DRA, TMLHE, SPATA7, PSMB9, HLA-DPA1, BMP2K, COX6A1, MPV17, ZFX, NXPE3, DERA, DET1, PRDX2, CPLX2, PNLIPRP2, COX11, ANO10, GALK2,
EPM2A, CD160, UBE2L6, POP5, GPR85, QDPR, SNHG20, THAP10, STK32B, NOP10, ARHGAP15, P2RY14, SLCO1C1, CNPPD1, SERPINB1, SULT2B1, KRT37, SLC13A1, GPR65, SNX24, PDX1, CPA4, TNFSF12, SOAT1, PTGES3,
COQ7, HIBCH, GUF1, TBC1D19, PSMC3IP, ZBTB10, KL, CPLANE1, KCNAB1, RPL23AP7, ZNF804A, FIG4, UQCRQ, ADGRG1, TAC1, TMEM140, CARS2, ZNF484, ACE2, ZNF639, SLC13A2, KLRB1, CETN2, ALPK3, DLX2,
RABEPK, PLBD1, FSTL1, METTL2B, SCUBE2, WASHC3, ARAP2, ATP1A2, PTER, MYOM2, ASAH1, PFKFB2, NIBAN1, FABP3, OPTN, CNGA3, COA3, AXL, CCDC92, CHML, FAM186A, PGGHG, DGKE, PNPLA4, SLCO2A1,
CRNN, AKR1B1, ASB7, VPS35, CYB5A, NAT8B, MAGEB1, WWP1, C9orf40, SLC5A1, RAB5B, PJA1, CCDC121, KRT10, RNFT2, SLC22A4, TMEM127, VIM, MRPL40, MAN2B2, TPK1, HABP4, LRRC19, PPP3CA, FAIM2,
TEX11, MYF6, PLSCR3, SLC35F2, ENDOU, KRT4, PSPH, LGI1, JADE3, GRSF1, NT5C2, COCH, SP110, ENOX1, ZNF571, NXN, MARCHF2, UGT2A3, SPINK1, FOXF1, RRAS, TMPRSS15, TMEM268, TBCE, TBXA2R,
FABP5, CRCT1, RHOQ, NFE2L2, OGFRL1, MANSC1, CPB1, SSR4, SATB2, GPR32, LRRC17, HLA-DRB1, SP140L, ICAM2, GDNF, DENND2A, PLN, H3-3B, MRPS18C, B3GALNT1, PDZK1IP1, NEK4, SMUG1, SMIM2, CD74,
RAP1GDS1, LDLRAD4, KLHL23, CD247, SLC25A23, RUNDC3B, ARMCX4, NKAPD1, LTA4H, CD86, PDLIM1, TNFAIP2, KCNMB4, VAV3, POLR3G, ZNF493, NTAN1, MAPRE1, POLA1, CISH, PITX2, CSRP2, VWA5A, RAB29, MYOT,
FGF1, ITGB1, MCCC2, CCDC82, MRPL36, HLA-DMA, DRC8, ZFP2, NOC3L, LEF1, FCER1G, KPNA5, TLR3, USP32, CRIP1, PRIM1, PDZRN3, PUDP, SLC5A12, SCTR, KIN, REPS2, RAB20, DZIP3, TGFA,
BBS10, APBB2, ZNF189

Decreased expression (308):
PEPD KIFC1 GSTZ1 CACNG5 CLASRP GCKR NCOA3 TRAF4 CCT6A FOXA2 MATN1 SH2B2 C8B PAK4 GPRIN2 TNK2 GTF3C5 CHRM4 SLC22A1 RAF1 GABBR2 MASP2 POU5F1B CHAT BLTP2
SUPT5H INPPL1 KMT2B CHRM5 TDO2 TFF2 RAD54L2 CHD8 YTHDF2 LRP12 SMCP RAD23A PEX2 NCR2 ADRA1D SYMPK LIG1 CHD4 KAT6A PTK2B CHST4 LGI2 ATP1A1 BAAT PTPN6
CYP1A2 SUPT6H DHX38 INTS15 FOXI1 ARHGEF1 SUSD6 ENG HYAL1 DPY19L1 LPAR2 PRRC1 CDC50A HPD COL11A2 ROCK1 INPP5B PRRC2A SLCO1B3 LRRC41 NISCH PRCC MYDGF WIPF2 DCAF15
KNG1 PAPPA CLDN14 HCFC1 EML2 CDK5RAP2 CRYGB ILKAP ZXDC PPP6R1 UBQLN4 CALB1 LMNA SF3B4 GMIP SLC6A20 SPP2 ZNF768 KIFBP NDST2 KCNE2 HAO1 LRP6 DHX9 GOLGA2
PON1 DENND6B SAA4 TROAP PCDH9 RAB14 SLC10A1 GBF1 CSHL1 WWC2 PDE6G ZNF146 CCNL2 TFR2 DLST GLDC POTEKP GML F5 CLPTM1 INTS1 MRM2 EIF2B5 SUPT16H POU5F1P3
LAT2 TAF1 PARP1 DRC4 DYRK1A NOS2 BMX PYGB SYPL1 RHBG RAPGEF1 GTSE1 C6 CYP4F2 GRB2 GNG13 PRPF19 SNRNP70 F9 RXRB ZNF701 NBPF10 HPS5 CHPF2 CYTH2
RALGDS AIP UPF1 TMEM259 CLK2 RDH16 C8A FCN3 CCDC85B ZNF3 RRM1 EIF4G1 CPN2 HSF1 RARB WASL APMAP GDF3 GPX2 CSK LMNB1 PPIG RGS17 AVL9 UVRAG
VAV1 CNTFR GPR107 PODNL1 ANKRD12 CDT1 APOH BAK1 F11 FUBP1 ZIM2 U2AF1 ARHGEF11 SMARCD2 HTR3B F2 PKD1 CXXC1 SGTA RUNX3 AKR1C4 CYP2C9 PRAMEF12 GRINA HPR
BTF3P11 BMP10 CLEC4M ZC3H13 BICRA ANGPTL8 FAAP24 CHD2 GCGR SLC9A8 SMARCA5 TAAR5 ST3GAL6 PTGFR CDH11 TM4SF4 SYT13 MAP1S TRIM31 FGF7 TMEM87A HP SETX PI4KB LMTK2
GAS8-AS1 LTA NRXN3 TOP2A SLC25A28 ZNF24 INTS5 SMC3 DDX51 SMARCB1 ITIH1 TCAF1 TMEM39B PIK3R2 EMILIN1 ASS1 GOSR1 EPHB4 ANKMY1 KLF15 DEPDC5 RBM25 ESF1 PRMT2IP ST3GAL2
ORM1 BET1L THOC1 HNF1A ASCL3 C6orf62 KLHL11 SIKE1 IHH UBE2I SERPINC1 ADH7 GPR132 GH2 ELF1 BRD4 PROS1 YEATS2 EIF1AY KDM4A BIK MAP3K11 LMTK1 SRSF4 RGS3
ZDHHC3 EIF3B GSK3A KIDINS220 ISG20L2 POU2F1 NPFFR1 LRRC47 CBS TRAPPC14 BAZ1A ASIC4 APCS MMP10 HMGB1 ARPC1B KDSR DOHH PREX2 UTY CTSD FOSB RARG MKI67 CHST1
CTDP1 IGFBP1 DDX3Y PIDD1 AUP1 STEAP3 SAFB CYP2E1

Set: BRD-K47200630
